Streptococcus pneumoniae G54_human_pharyngeal epithelial cells_GDS3041_microbe:19
Homo sapiens, Enrichr library Microbe Perturbations from GEO

Study: GDS3041
Set type: genes differentially expressed after infection
Resource: http://www.ncbi.nlm.nih.gov/geo/

Up-regulated or higher (309):
ABLIM1, ADAR, ADM, ADORA2B, AGR2, AHSA2P, AKAP12, AKR1B10, AKR1C2, AKR1C3, ALCAM, ALDH1A3, AMIGO2, ANKRD37, ANP32B, ANXA1, ANXA4, ANXA8, AOPEP, ARRDC3, ATF3, ATP5MK, BAG6, BASP1, BHLHE40,
BLCAP, BNIP3L, BTG1, BZW2, C14orf119, C3, CCL20, CCNI, CD55, CDH6, CDIPT, CEACAM6, CEBPB, CEBPZ, CERS2, CHCHD10, CHP1, CISD1, CLDN8, CLSTN1, CNBP, COL5A2, COMMD1, COX6A1, COX7A2,
CRABP2, CREG1, CS, CSTA, CTSV, CUTA, CXCL1, CXCL2, CXCL8, CXXC5, CYP1A1, CYP1B1, DCAF6, DDIT4, DDR1, DDX21, DHRS3, DHRS9, DKK1, DNAJC2, DNTTIP2, DSG2, DSP, DYNC1I2, DYNLL1,
DYNLT1, EFNA1, EGLN3, EIF3CL, ELF3, EPHX1, ERRFI1, FABP5, FGFBP1, FHL2, FJX1, FOSL1, FOXQ1, FRMD6, FTH1, FUCA2, FXYD5, GABARAP, GABRP, GADD45A, GALNT1, GALNT12, GCLC, GDA, GJB2,
GJB6, GLRX5, GNAS, GNG5, GNL3, GOLPH3, GPRC5A, GPX2, GPX4, H19, H2BC12, H3P6, HCAR3, HEBP2, HMGB1, HMGN3, HNRNPA1P10, HNRNPA3, HPRT1, IARS2, IER3, IGFBP3, IRF2BPL, ITGA2, ITGB6,
KHDC4, KLF10, KLF4, KLHDC2, KRT17, KRT4, KRT6A, LAMB1, LAMB3, LAMTOR1, LCN2, LGALS3, LGALS3BP, LITAF, LPCAT1, LRP11, LTA4H, LUZP6, LYSMD2, MAFF, MALL, MAP1LC3B, MAPK1IP1L, MAPK6, MEA1,
MEST, MIR22HG, MMP1, MMP10, MMP13, MPLKIP, MRPL13, MRPS21, MT-CO2, MT-ND2, MT-ND4, NAA20, NACA, NAE1, NBPF11, NDRG1, NEAT1, NFIL3, NFKBIA, NFKBIZ, NPTN, NQO1, NSA2, NXT1, NYNRIN,
OAT, OLFML2A, PABPC3, PAIP2, PALLD, PAPSS1, PCNA, PDHB, PEBP1, PERP, PFKP, PFN1, PFN2, PI4KAP1, PIGR, PIM3, PITPNB, PKD1P1, PKM, PLAT, PLAU, PMEPA1, PNRC1, POLR1D, PPDPF,
PPL, PPP1R15B, PPP1R18, PPP2CB, PPT1, PSMA1, PSMC6, PSMD14, PSMG2, PTDSS1, PTGS2, PTMAP5, PTPRO, PTTG1, PYGL, QARS, RAB11A, RAB5IF, RAB9A, RARS1, RASA1, RCN1, RFX5, RIPK4, RNF149,
RPL14, RPL30, RPL32, RPS17, RRAGA, S100A10, S100A11, S100A16, S100A8, S100P, SAC3D1, SAMD9, SDC4, SDCBP, SEMA4B, SEPTIN10, SERTAD2, SET, SGCE, SIK1, SINHCAF, SLC1A3, SLC38A2, SLC7A5, SLPI,
SMIM15, SMIM19, SNHG1, SNHG19, SNRPA, SNRPD3, SOD1, SOWAHC, SOX4, SPINT1, SRI, SRXN1, SSH3, STARD7, STAU1, STK17A, SUSD6, TAF1D, TAF7, TALDO1, TAX1BP3, TENT5A, TFPI2, TGFBI, TIMP2,
TIPARP, TLCD3A, TM2D2, TM4SF1, TM9SF2, TMEM243, TMX2, TNFAIP3, TNFAIP8, TNFRSF21, TPBG, TPD52L1, TPI1, TRAM1, TRAPPC1, TRIM28, TRIM44, TRMT10C, TSC22D1, TSKU, TSPAN13, TUBB6, TXNDC5, TXNRD1, UBL3,
UFD1, UGT1A4, VBP1, VDAC2, VEGFA, VPS51, YWHAB, YWHAG, ZFAND5

Down-regulated or lower (291):
AARS1, ACTB, ACTG1, ACTL6A, AJUBA, ALYREF, AMOTL2, ANXA2P2, AP2S1, ARPC1A, ARPC2, ASNS, ATAD2, ATF4, ATP5F1A, ATP5MC1, ATP5MC3, ATP5MF, ATP5MG, ATP5MJ, ATP6V1A, B2M, BANF1, BET1, BSG,
BZW1, C19orf53, C6orf62, CBX3, CCN1, CCN2, CCND1, CCT2, CCT5, CD164, CD63, CDC42EP3, CDCA7, CFL1, CHAC2, CHCHD2, CIAO2B, CKS1B, CLDN1, CLIC1, COX8A, CRIM1, CTNNB1, CYB5R3, CYBA,
CYC1, CYP51A1, DCTN3, DCTPP1, DEK, DHX9, DNAJB1, DPM1, EBPL, EEF1A1, EEF1B2, EEF1G, EEF2, EIF2S2, EIF3E, EIF3M, EIF4A2, EIF4G1, EIF4H, EIF5A, EMC6, ENO1, EPCAM, ERH, EZR,
FADD, FOLR1, FSCN1, FTH1P5, FTL, FUS, FXYD3, GANAB, GAPDH, GLOD4, GLUL, GNG10, GSTP1, H2AZ1, H3-3B, H4C3, HACD3, HLA-G, HMGB2, HMGB3, HMGN2, HSP90AB1, HSPA1B, HSPA5, HSPA8,
HSPE1, IARS1, ID1, ID3, IFI27, IFIT1, IFIT3, IFITM1, IFITM2, IFITM3, IL7R, ITGA6, JUP, KPNA2, KRT18, LAPTM4B, LASP1, LDHB, LGALS1, LOC100505584, LOC100505937, LOC728825, LYPLA1, MCM2, MCM3,
MCM7, MET, MIF, MLF2, MORF4, MORF4L2, MRPL24, MT-CO3, MT-ND3, MT1HL1, MTCH2, MTHFD1, MX1, NAA50, NAT10, NCKAP1, NDUFA13, NDUFAB1, NDUFB9, NDUFC2, NDUFS3, NDUFS6, NME1, NONO, NUCKS1,
NUCLEOLIN, NUTF2, NXN, OAZ1, PAICS, PARP1, PCLAF, PDAP1, PDCD10, PDLIM1, PDP1, PEG10, PHB1, POLE3, POLR2E, PPIA, PPP1CA, PPP4C, PRMT1, PRPS1, PSAT1, PSMA7, PSMB9, PSMC1, PSMC3,
PSME1, RAD51AP1, RAN, RANBP1, RND3, ROMO1, RPL12, RPL13, RPL13A, RPL13AP6, RPL18AP3, RPL22, RPL23, RPL26, RPL27, RPL27A, RPL28, RPL36, RPL39, RPL4, RPL5, RPL6, RPL7A, RPL8, RPLP0,
RPLP0P6, RPLP1, RPN1, RPS11, RPS13, RPS14P3, RPS16, RPS18, RPS2, RPS20, RPS21, RPS26, RPS28, RPS29, RPS3, RPS5, RPS6, RPS7, RPS8, RPS9, RRM1, S100A14, S100A2, SACK1D, SAE1,
SEC31B, SEC61A1, SEC61B, SEM1, SERPINH1, SETP4, SLC25A6, SLC3A2, SNHG32, SNRNP40, SNRPB, SNRPC, SNRPF, SRP9, SRSF1, SRSF3, SRSF5, SSR2, SSR4, STIP1, STRAP, STT3A, SUMO2, SUMO3, SUPT16H,
SYPL1, TAGLN2, TCEAL9, TFRC, THBS1, TK1, TMBIM6, TMED2, TMED9, TMEM123, TMEM14A, TMEM14B, TMEM45A, TMSB4X, TNFRSF12A, TOMM22, TOMM7, TP53, TPX2, TRA2B, TRIM16, TRMT112, TRMT5, TUBA1C, TUBB,
TUBB4B, TUFT1, TXNIP, UBA2, UBA52, UBC, UBE2L6, UGT1A6, UHRF1, UQCR10, UQCRQ, WAC-AS1, YAP1, YARS2, YWHAZ, ZWINT
